CPC010 A375 6H-beclomethasone-10.0
Homo sapiens, Enrichr library LINCS L1000 Chem Pert

Set type: genes differentially expressed after treatment with a drug or compound
Resource: https://clue.io/

Up-regulated or higher (24):
ACKR4, APOA1, ARHGAP35, ARL6IP4, ATRX, BCL2, BLVRB, C1QA, CASP10, CBLB, CR2, DPYSL4, EPS15, EPS8L1, FOXJ3, GABRA4, IMPG1, PPP2R5A, STUM, ZNF79, ZSCAN12, ZSCAN16, ZYX, ZZEF1

Down-regulated or lower (39):
ADGRE5, ADSS2, AKAP13, AOX1, ARL4C, ATG9A, BMAL1, CASP2, CATSPERZ, CCDC30, CCHCR1, CFAP68, CGGBP1, COLGALT2, COPS7B, COPS8, CPA2, CREBL2, CSTF1, CYLD, DYNLT3, ERAP1, FOXC2, GAL3ST1, GAR1,
GATA3, GRM2, GTSE1, H2BC8, IL17RC, INPP1, JADE2, PIN1, POLE2, PWP1, RALGDS, SPDL1, TLCD3A, UBE2L6
